CRCGN017_MCF10A.TP53.M_24H:B07
Homo sapiens, Harmonizome dataset Carcinogenome Chemical Perturbation Carcinogenicity Signatures

5,7-dichloro-4-(4-fluorophenoxy)quinoline 102.9 um perturbation at 24 h in MCF10A.TP53.M (Carcinogenome)

Set type: small molecule perturbation
Association: gene-small molecule perturbation associations by differential expression of gene following small molecule perturbation
Measurement: gene expression by L1000 assay

Increased expression (36):
- NUCB2 (nucleobindin 2)
- ADO (2-aminoethanethiol dioxygenase)
- ABCC5 (ATP binding cassette subfamily C member 5)
- HMOX1 (heme oxygenase 1)
- SNAP25 (synaptosome associated protein 25)
- WFS1 (wolframin ER transmembrane glycoprotein)
- UBQLN2 (ubiquilin 2)
- STAP2 (signal transducing adaptor family member 2)
- MTHFD2 (methylenetetrahydrofolate dehydrogenase (NADP+ dependent) 2, methenyltetrahydrofolate cyclohydrolase)
- ELP4 (elongator acetyltransferase complex subunit 4)
- HEXB (hexosaminidase subunit beta)
- GLRX (glutaredoxin)
- C5 (complement C5)
- PCK2 (phosphoenolpyruvate carboxykinase 2, mitochondrial)
- AARS1 (alanyl-tRNA synthetase 1)
- TXNRD1 (thioredoxin reductase 1)
- ABL1 (ABL proto-oncogene 1, non-receptor tyrosine kinase)
- PPP2R3B (protein phosphatase 2 regulatory subunit B''beta)
- HOXA5 (homeobox A5)
- SLC27A3 (solute carrier family 27 member 3)
- TBX2 (T-box transcription factor 2)
- UROS (uroporphyrinogen III synthase)
- PNKP (polynucleotide kinase 3'-phosphatase)
- PLCXD1 (phosphatidylinositol specific phospholipase C X domain containing 1)
- BPNT1 (3'(2'), 5'-bisphosphate nucleotidase 1)
- NRBF2 (nuclear receptor binding factor 2)
- DUSP2 (dual specificity phosphatase 2)
- TSKU (tsukushi, small leucine rich proteoglycan)
- PYCR1 (pyrroline-5-carboxylate reductase 1)
- ENTR1 (endosome associated trafficking regulator 1)
- SV2C (synaptic vesicle glycoprotein 2C)
- DENND4B (DENN domain containing 4B)
- TTC38 (tetratricopeptide repeat domain 38)
- ABCB6 (ATP binding cassette subfamily B member 6 (LAN blood group))
- ZMAT5 (zinc finger matrin-type 5)
- HDLBP (high density lipoprotein binding protein)

Decreased expression (66):
- LDHD (lactate dehydrogenase D)
- TNIP1 (TNFAIP3 interacting protein 1)
- ENOPH1 (enolase-phosphatase 1)
- MSN (moesin)
- GOLT1B (golgi transport 1B)
- DNAJA3 (DnaJ heat shock protein family (Hsp40) member A3)
- TRAF1 (TNF receptor associated factor 1)
- MSMO1 (methylsterol monooxygenase 1)
- HMGCS1 (3-hydroxy-3-methylglutaryl-CoA synthase 1)
- CIAPIN1 (cytokine induced apoptosis inhibitor 1)
- ATF5 (activating transcription factor 5)
- NFIL3 (nuclear factor, interleukin 3 regulated)
- MGRN1 (mahogunin ring finger 1)
- DCTN4 (dynactin subunit 4)
- CAV2 (caveolin 2)
- DNTTIP2 (deoxynucleotidyltransferase terminal interacting protein 2)
- HMGCR (3-hydroxy-3-methylglutaryl-CoA reductase)
- SNRNP25 (small nuclear ribonucleoprotein U11/U12 subunit 25)
- PRR15L (proline rich 15 like)
- MVP (major vault protein)
- CYP20A1 (cytochrome P450 family 20 subfamily A member 1)
- DYNC1I2 (dynein cytoplasmic 1 intermediate chain 2)
- CHMP4B (charged multivesicular body protein 4B)
- CAVIN2 (caveolae associated protein 2)
- PRKAR2B (protein kinase cAMP-dependent type II regulatory subunit beta)
- LSM5 (LSM5 homolog, U6 small nuclear RNA and mRNA degradation associated)
- GBE1 (1,4-alpha-glucan branching enzyme 1)
- GP1BA (glycoprotein Ib platelet subunit alpha)
- HERC6 (HECT and RLD domain containing E3 ubiquitin protein ligase family member 6)
- CBLL1 (Cbl proto-oncogene like 1)
- CA2 (carbonic anhydrase 2)
- SNRPE (small nuclear ribonucleoprotein polypeptide E)
- SLC2A6 (solute carrier family 2 member 6)
- GPBP1L1 (GC-rich promoter binding protein 1 like 1)
- BAG4 (BAG cochaperone 4)
- DCTN6 (dynactin subunit 6)
- MSRB1 (methionine sulfoxide reductase B1)
- BIRC3 (baculoviral IAP repeat containing 3)
- BCAP29 (B cell receptor associated protein 29)
- PAFAH1B2 (platelet activating factor acetylhydrolase 1b catalytic subunit 2)
- TUBA4A (tubulin alpha 4a)
- LAMTOR3 (late endosomal/lysosomal adaptor, MAPK and MTOR activator 3)
- SEC61G (SEC61 translocon subunit gamma)
- COG7 (component of oligomeric golgi complex 7)
- SYNE2 (spectrin repeat containing nuclear envelope protein 2)
- MRPL39 (mitochondrial ribosomal protein L39)
- SLC8B1 (solute carrier family 8 member B1)
- NDUFV2 (NADH:ubiquinone oxidoreductase core subunit V2)
- CCNC (cyclin C)
- GADD45B (growth arrest and DNA damage inducible beta)
- MRPL49 (mitochondrial ribosomal protein L49)
- KLK8 (kallikrein related peptidase 8)
- LARP7 (La ribonucleoprotein 7, transcriptional regulator)
- INSIG1 (insulin induced gene 1)
- CLCNKA (chloride voltage-gated channel Ka)
- RAB11FIP1 (RAB11 family interacting protein 1)
- DSG1 (desmoglein 1)
- TCTA (T cell leukemia translocation altered)
- CHPT1 (choline phosphotransferase 1)
- ADRB2 (adrenoceptor beta 2)
- PRDM4 (PR/SET domain 4)
- ZDHHC6 (zDHHC palmitoyltransferase 6)
- DNAJB1 (DnaJ heat shock protein family (Hsp40) member B1)
- ALDOC (aldolase, fructose-bisphosphate C)
- NAPG (NSF attachment protein gamma)
- COPS4 (COP9 signalosome subunit 4)
